Up-regulated Proteins In Cerebrospinal Fluid Of 12 Wk R6/2 Mice PXD004973
Homo sapiens, Enrichr library HDSigDB Human 2021

Set type: gene signatures collected for Huntington's disease research
Resource: https://www.hdinhd.org/

Genes (20):
EFEMP1, RNASE4, H4C4, H4C6, H2AZ2, H4C2, H4C15, H4C11, H2AZ1, H4C1, H4C14, H4C13, H4C3, H4C8, ITIH1, H4C12, H4C9, H4C16, H4C5, IGFBP4
